# RASA1

Organism: Homo sapiens
Source: Harmonizome dataset CM4AI KOLF21J CRISPRi Gene Perturbation Atlas
Set type: gene perturbation
Association: gene-gene perturbation associations by differential expression of gene A following perturbation of gene B
Measurement: gene expression by RNA-seq

RAS p21 protein activator (GTPase activating protein) 1. The protein encoded by this gene is located in the cytoplasm and is part of the GAP1 family of GTPase-activating proteins. The gene product stimulates the GTPase activity of normal RAS p21 but not its oncogenic counterpart. Acting as a suppressor of RAS function, the protein enhances the weak intrinsic GTPase activity of RAS proteins resulting in the inactive GDP-bound form of RAS, thereby allowing control of cellular proliferation and differentiation. Mutations leading to changes in the binding sites of either protein are associated with basal cell carcinomas. Mutations also have been associated with hereditary capillary malformations (CM) with or without arteriovenous malformations (AVM) and Parkes Weber syndrome. Alternative splicing results in two isoforms where the shorter isoform, lacking the N-terminal hydrophobic region but retaining the same activity, appears to be abundantly expressed in placental but not adult tissues. [provided by RefSeq, May 2012] (NCBI Entrez Gene Database, 5921)

Increased expression (291):
ZNF687, SCIN, PROX1, STARD10, PLA2G10, P2RX7, PDE1C, RNF103, TSNAX, SDCBP2, ADGRE5, ABCA9, VSIG1, KCND1, IFI27, ZNF446, OR56A3, XKRX, TRAF1, HSPB2, OVOL3, OTOF, ACAP3, MOSPD3, SVEP1,
SULT1C2, CIMAP3, TNFSF13B, EXOSC9, MAP3K6, AKAP5, SMIM38, TMEM52, MMP21, MSRA, XPR1, CD4, SIX1, SLC5A2, PROKR1, HHEX, PDE6C, PLCXD3, NRN1, SLC6A4, ARHGAP36, MYO7A, PRB1, HBA2, SLC5A7,
HPCAL4, SCN2A, SH2D6, OR2AG2, UCP3, PDE7B, SLC15A5, LYVE1, PRX, MSC, ASB13, SPOCD1, OPRL1, MID2, REN, PDZD7, LIX1L, ALOX15, LRRTM2, SPAM1, NCMAP, TNFRSF6B, ZFP57, TTC21A, PNMA6A,
LYST, NOXO1, MITF, SERPINE1, ZBTB42, CXCL1, LIPF, TNS1-AS1, PTH1R, ROPN1B, BANP, CLDN18, ADPRHL1, ZNF221, BCAN, PLCZ1, SLC2A7, BATF3, ABCC11, TMPRSS7, FAM240C, TEDC1, CPNE8-AS1, ANKRD42-DT, RPS21-DT,
CSP2, C17orf113, CFAP97D2, INSYN1, H4C11, H3-7, SMIM43, FNDC11, RTL5, TRIM38, ACSL6, ASB5, KLRF1, RUNX3, AWAT1, TLR7, C10orf67, ANXA10, CD48, ZSWIM1, PCDHB15, PCDHB12, TLE6, PTPRB, DDTL,
COX8C, BDKRB2, RAB36, RASD2, ARMCX5-GPRASP2, SMTNL1, GATA4, CLEC6A, TUBA4B, DYNAP, DLK2, MOV10L1, ASIC4, COX7A1, TST, KCNA6, EDN3, NLRC5, CERKL, RABGGTA, EFCAB8, MAMDC4, HSPA1L, DCLK2, ZNF548,
ERICH6B, INHA, WFDC8, GRIN1, KRTAP5-11, AKR1B15, SLITRK1, FADS6, TULP3, TBC1D28, FZD7, KMO, HSPB9, SULT2B1, GNG3, GABRD, ALAS2, FBXO36, TMEM74B, SCT, LAIR1, CYP4X1, BLOC1S1, AKR7A2, CDH22,
CCNI2, GFY, WIF1, ADGRL4, SERPINB4, LHPP, PCDHAC1, ZPBP, ZNF835, ITGB4, LY96, ABCB4, CD248, HSD17B3, CAGE1, XK, ISL2, LIN7B, CCDC73, P2RX3, SIAH3, KLK11, EPG5, C20orf144, ITGA11,
UFSP1, ANKRD1, CRIP2, C8orf74, CALD1, BTBD16, CYP4B1, CRYGN, ECHS1, IL17D, AOC1, GK, SGMS2, RHOV, LGR5, RASSF6, VPREB3, GPRASP1, NAA11, TMEM215, FAM181B, TTLL2, SLC30A10, SLC25A20, LCP2,
NLRP10, SULT1C4, OXT, SLC28A1, LRRC31, SPAG6, SPP2, CCDC87, STEAP1, RGPD1, NPY, TGM1, GLRA1, GPR183, MED8, RENBP, ATRAID, RBBP4, RETREG1, STIMATE, IRX2, TJAP1, KDM7A, CACNG4, ZNF699,
EIF2D, ARK2C, BAG1, WDR11, TATDN1, VAC14, OBI1, PRC1, CHST15, ZFTA, CCZ1B, ANKRD45, ST3GAL1, WRN, PFDN5, SGO2, ZNF75D, ZNF317, MGST1, FSCN1, CTCF, CZIB, PCYT1A, EHMT2, MTMR4,
SINHCAF, EIF1B, ANO5, TRPS1, SFXN4, PLPPR3, C3orf52, PIBF1, SOCS7, PTMA, ANKRD18B, SMUG1, LHFPL5, H3C7, UHMK1, CLN8

Decreased expression (176):
CYTH2, COL4A5, SEPTIN10, DOK4, PKHD1, LHFPL1, SPIDR, APCDD1, MYB, TMC4, DOLPP1, ACAP1, TARS2, P3H4, GPRIN3, MMP23B, SLC66A1, SMIM3, GRPEL2, FUT2, ZNF34, BMP1, RDH10, RUMY1, ZBTB22,
ZC3HAV1L, CDKL3, PNPLA7, CDYL2, NT5E, HAX1, STK32A, NPIPA2, NUDT12, MEDAG, IQCC, TRPV4, SLX4, BNIPL, ZRSR2, KBTBD12, FGF20, COL6A6, ASB18, ZNF571, HMGN5, CPSF7, GCC1, ERP44, ATP2B2,
SLC12A1, FGFR3, LIPT2, ZZEF1, ABHD12B, VWF, LAT, DKKL1, C12orf60, IFFO1, TMEM255B, CLIC6, SLC17A7, GDPD5, CDHR1, PYCR3, FAM241A, CSRNP1, HERC1, CKS2, SPMIP6, PLAAT1, DNAJC13, PHF13, RINL,
ARL11, ATL3, SLITRK3, PNMT, RAB3IL1, USP30, ALOX5, ZNF536, BMX, C10orf143, FBXO32, ABTB3, AHNAK2, SLFNL1, C20orf203, FTO, ATP8A2, TBC1D22B, LYSMD3, CAPN13, RASSF7, NMRK1, FREM1, KPNA2, MALL,
STXBP2, THAP8, PHLDB3, CCDC85A, RGS7, ADNP, ZNF33B, PLXNC1, PLCXD2, TMTC4, TMEM178A, MSI2, FGF14, CEP131, MIER2, MX1, YPEL2, LIPI, NAPB, DNAJC14, SDCBP, U2AF1L4, EXT2, VMP1, DEPDC4,
ANGPTL2, CACNB4, GABARAPL1, CNTNAP1, ZNF232, IKZF1, ABCF3, ZFAND2A, CILP2, PAOX, H2BC8, CAMKK2, MLLT6, DNAH11, ROCK2, EIF3C, RTL8B, KIZ, SWSAP1, APOM, DPY19L4, TOM1L2, ZNF77, BTBD6, DHFR2,
RAB33A, SLC25A14, SFR1, FRMD1, DDIT4L, NARF, SLC3A1, PPP1R1B, GSTM4, C1orf216, CYP3A7, KCNAB1, PRICKLE3, SYTL5, NDST2, MGLL, ZNF165, SLC35D2, WDR27, SH3GL3, P4HA2, GRK4, NSUN5, CDIN1, SGO1,
CTNND2
